Organism: Homo sapiens
Source: Enrichr library Proteomics Drug Atlas 2023
Set type: proteins whose abundance changes after treatment with a compound
Resource: https://www.nature.com/articles/s41587-022-01539-0

Up-regulated or higher (147):
ZNF672, SKA2, ISCA2, BBS7, CCNA1, ARHGAP29, CYP51A1, ALAS1, MPHOSPH9, SNTB1, PHLDB2, E2F8, UHRF1, HELLS, ODC1, ZUP1, PRELID3B, VSIR, ATE1, ZMAT3, RBIS, CARD10, MCMBP, ALMS1, THAP1,
RAD51AP1, DKK1, CCDC170, C7, PCLAF, FNIP1, CIZ1, LATS2, FANCA, TFCP2L1, DUOX1, WNT10B, ZNF320, CENPM, UCK1, PER2, PHF19, RRM2, EVL, TRIB1, CADPS, FAN1, BARD1, SP100, PTTG1,
DIAPH3, PSRC1, ZCCHC2, CCDC138, MPRIP, CDCA7L, DONSON, COL11A1, SPATA7, SPC25, PIM1, NDC80, MMADHC, IFFO1, LRRK1, TRAK2, ZNF217, ASNSD1, TCHP, H3C1, MELK, ATAD5, STIL, TCF12, TPGS2,
GREB1, CDCA7, FLNA, DEPDC7, TCEANC2, MCM9, FBXO5, FOXO1, OBI1, CYP24A1, CDK5RAP2, HAUS7, FOSL2, RNF4, RPL37, EXO1, PRELID1, SCARA3, EPN3, HOXB8, TMEM63A, STARD7, ITGB3BP, RAD51B, CDK18,
CTNND2, IFFO2, E4F1, CENPQ, ZNF101, ZCCHC14, TOP2A, PRIM1, CDC25B, JPH1, RAD51, HNRNPA1, ZNF267, DCLK2, PHF1, NFIA, UCK2, TENT4A, FOXP1, SPC24, AMD1, BRIP1, IVNS1ABP, ALDOA, PRICKLE3,
ESCO2, IFT22, CDC6, SYDE1, SAPCD2, RNF115, PUM2, SLX4, SYTL3, ERVMER34-1, RBMXL2, CTNNAL1, MANEAL, KNL1, KIF20B, GEM, TMEM64, BRCA1, CCNF, MAD2L1, CHEK1, TRAF3

Down-regulated or lower (143):
- ABAT (4-aminobutyrate aminotransferase)
- ADGRG1 (adhesion G protein-coupled receptor G1)
- ADIRF (adipogenesis regulatory factor)
- ANKS3 (ankyrin repeat and sterile alpha motif domain containing 3)
- APOB (apolipoprotein B)
- APOE (apolipoprotein E)
- ARG2 (arginase 2)
- ARHGAP44 (Rho GTPase activating protein 44)
- ATF3 (activating transcription factor 3)
- ATP5IF1 (ATP synthase inhibitory factor subunit 1)
- ATP7B (ATPase copper transporting beta)
- BAG3 (BAG cochaperone 3)
- BCL9L (BCL9 like)
- BLOC1S3 (biogenesis of lysosomal organelles complex 1 subunit 3)
- BMERB1 (bMERB domain containing 1)
- BOLA1 (bolA family member 1)
- BTBD7 (BTB domain containing 7)
- CALHM2 (calcium homeostasis modulator family member 2)
- CALU (calumenin)
- CASP9 (caspase 9)
- CBR1 (carbonyl reductase 1)
- CCDC158 (coiled-coil domain containing 158)
- CCPG1 (cell cycle progression 1)
- CDC26 (cell division cycle 26)
- CDKN1A (cyclin dependent kinase inhibitor 1A)
- CES2 (carboxylesterase 2)
- CKM (creatine kinase, M-type)
- CLDN3 (claudin 3)
- CLSTN3 (calsyntenin 3)
- DDAH2 (DDAH family member 2, ADMA-independent)
- DEAF1 (DEAF1 transcription factor)
- DIPK1B (divergent protein kinase domain 1B)
- DPY30 (dpy-30 histone methyltransferase complex regulatory subunit)
- ENDOV (endonuclease V)
- F10 (coagulation factor X)
- F2 (coagulation factor II, thrombin)
- F5 (coagulation factor V)
- FADS1 (fatty acid desaturase 1)
- FAM177A1 (family with sequence similarity 177 member A1)
- FAM20C (FAM20C golgi associated secretory pathway kinase)
- FAS (Fas cell surface death receptor)
- FBXL8 (F-box and leucine rich repeat protein 8)
- FGFBP1 (fibroblast growth factor binding protein 1)
- FN1 (fibronectin 1)
- GDF15 (growth differentiation factor 15)
- GJB3 (gap junction protein beta 3)
- GJC1 (gap junction protein gamma 1)
- GLRX (glutaredoxin)
- GSTA1 (glutathione S-transferase alpha 1)
- HBA1 (hemoglobin subunit alpha 1)
- HEATR5A (HEAT repeat containing 5A)
- HID1 (HID1 domain containing)
- HLA-F (major histocompatibility complex, class I, F)
- HMGCR (3-hydroxy-3-methylglutaryl-CoA reductase)
- HSH2D (hematopoietic SH2 domain containing)
- HSPG2 (heparan sulfate proteoglycan 2)
- IGFBP2 (insulin like growth factor binding protein 2)
- JAK3 (Janus kinase 3)
- KALRN (kalirin RhoGEF kinase)
- KLHL29 (kelch like family member 29)
- KMT2B (lysine methyltransferase 2B)
- KMT2C (lysine methyltransferase 2C)
- KSR2 (kinase suppressor of ras 2)
- LAPTM4A (lysosomal protein transmembrane 4 alpha)
- LOC400499
- LRP10 (LDL receptor related protein 10)
- MAGEF1 (MAGE family member F1)
- MAPKBP1 (mitogen-activated protein kinase binding protein 1)
- MCFD2 (multiple coagulation factor deficiency 2, ER cargo receptor complex subunit)
- MFGE8 (milk fat globule EGF and factor V/VIII domain containing)
- MPZL2 (myelin protein zero like 2)
- MRPL50 (mitochondrial ribosomal protein L50)
- MVK (mevalonate kinase)
- MXRA7 (matrix remodeling associated 7)
- MYPOP (Myb related transcription factor, partner of profilin)
- NCOA4 (nuclear receptor coactivator 4)
- NDFIP1 (Nedd4 family interacting protein 1)
- NDFIP2 (Nedd4 family interacting protein 2)
- NMNAT3 (nicotinamide nucleotide adenylyltransferase 3)
- NOL3 (nucleolar protein 3)
- NR4A1 (nuclear receptor subfamily 4 group A member 1)
- NR4A2 (nuclear receptor subfamily 4 group A member 2)
- NRBF2 (nuclear receptor binding factor 2)
- NUCB1 (nucleobindin 1)
- OASL (2'-5'-oligoadenylate synthetase like)
- OGFOD2 (2-oxoglutarate and iron dependent oxygenase domain containing 2)
- ONECUT3 (one cut homeobox 3)
- PALB2 (partner and localizer of BRCA2)
- PEX19 (peroxisomal biogenesis factor 19)
- PFKFB4 (6-phosphofructo-2-kinase/fructose-2,6-biphosphatase 4)
- PLA2G6 (phospholipase A2 group VI)
- PLEKHG1 (pleckstrin homology and RhoGEF domain containing G1)
- PNPLA8 (patatin like domain 8, phospholipase A2)
- PNPO (pyridoxamine 5'-phosphate oxidase)
- PRG4 (proteoglycan 4)
- PXMP4 (peroxisomal membrane protein 4)
- RAB30 (RAB30, member RAS oncogene family)
- RABAC1 (Rab acceptor 1)
- RAD52 (RAD52 DNA repair protein)
- RAD9A (RAD9 checkpoint clamp component A)
- RALGAPA2 (Ral GTPase activating protein catalytic subunit alpha 2)
- RARG (retinoic acid receptor gamma)
- RASSF7 (Ras association domain family member 7)
- RCN1 (reticulocalbin 1)
- RNASET2 (ribonuclease T2)
- RNF13 (ring finger protein 13)
- RNF149 (ring finger protein 149)
- RNF181 (ring finger protein 181)
- S100A14 (S100 calcium binding protein A14)
- SDHAF4 (succinate dehydrogenase complex assembly factor 4)
- SLC10A4 (solute carrier family 10 member 4)
- SLC16A6 (solute carrier family 16 member 6)
- SLC39A3 (solute carrier family 39 member 3)
- SLC67A1 (solute carrier family 67 member 1)
- SMURF1 (SMAD specific E3 ubiquitin protein ligase 1)
- SNRPC (small nuclear ribonucleoprotein polypeptide C)
- TANGO2 (transport and golgi organization 2 homolog)
- TENT5A (terminal nucleotidyltransferase 5A)
- TIMP3 (TIMP metallopeptidase inhibitor 3)
- TMC4 (transmembrane channel like 4)
- TMEM120A (transmembrane protein 120A)
- TMEM260 (transmembrane protein 260)
- TMEM59 (transmembrane protein 59)
- TMEM9 (transmembrane protein 9)
- TNFRSF10B (TNF receptor superfamily member 10b)
- TNFRSF10D (TNF receptor superfamily member 10d)
- TNFSF9 (TNF superfamily member 9)
- TP53 (tumor protein p53)
- TPM4 (tropomyosin 4)
- TRAF3IP2 (TRAF3 interacting protein 2)
- TRMO (tRNA methyltransferase O)
- TSKU (tsukushi, small leucine rich proteoglycan)
- TTLL4 (tubulin tyrosine ligase like 4)
- UBTD1 (ubiquitin domain containing 1)
- UPF3A (UPF3A regulator of nonsense mediated mRNA decay)
- VGF (VGF nerve growth factor inducible)
- VTN (vitronectin)
- VWDE (von Willebrand factor D and EGF domains)
- ZNF397 (zinc finger protein 397)
- ZNF410 (zinc finger protein 410)
- ZNF503 (zinc finger protein 503)
- ZNF611 (zinc finger protein 611)
- ZYX (zyxin)

Gene list: NBI-74330
